Set: Endogenous Retrovirus-Derived Cardiomyocyte Primates GSE111930 1
Species: Mus musculus
Database: Enrichr library RNAseq Automatic GEO Signatures Mouse
Study: GSE111930
Set type: genes differentially expressed between conditions of a GEO RNA-seq study

Up-regulated or higher (250):
Pakap, Slc9a8, Aco2, Mybpc3, Mpp2, 4931422A03Rik, Cfap43, Gm9964, Grik3, Cnn1, Pcdhga8, Bmp10, Slc1a1, Gm42857, Tmem53, Cpa6, 3110021N24RIK, Tmem8b, Neurl1b, Adm, Gm15801, Gm10108, Ntn1, Kcng2, Oas3,
Slc8a1, Ogdh, Mcam, Gm42878, Bhmt2, Fxyd1, Vwa8, Kcnk3, Pcdhgb2, Nomo1, Kcnh2, Acacb, Gm5537, Gsg1l, Gsn, GM10025, Lpar3, Dll4, Slc12a7, Asphd1, Sec31b, Inpp5j, Dcpp2, Xirp1, Gm28693,
Lrrc4b, Corin, Gm7329, Gm20605, Tmem94, Mmp15, Hdac6, Nat8l, Acvr1c, Armh4, Ccdc142, Plekha7, Popdc1, Asb2, Kcna4, Clcn6, Prickle4, Bmp7, Efnb3, Sco2, Lrp10, Aqp4, Dhtkd1, Cpa1, Rpl15-ps2,
Ggnbp1, Mtrnr2l7, Extl1, Atp1b2, Dpm1, Gm7701, Eef1a2, Ppm1j, Gm8783, RP23-325D10.3, Haghl, Spg7, Cacna1h, Atp1a1, Slc20a2, Myh7, Pcdhgb5, Itga5, Xkr5, Hcn4, Slc49a4, Extl3, Adcy6, Cdh2, Gja5,
Ogdhl, Dsp, Pcdhga12, Dcpp1, Adamtsl4, Acad9, Rps13-ps1, Igsf9b, Wfs1, Yipf1, Tmem44, Pcdhga5, Gm12928, Gm8203, Gm2011, Gm13722, Il11, Mx1, Kcnq1, Gm12338, Grn, Atp1a2, Gm9845, Adra1d, Tmed2b,
Adcy5, Gm28539, Gm17956, Trim55, Cacna2d2, Fig4, Rnf207, Palld, Gm20683, Tmem163, Adamts6, Smco1, Cspg4, Ciita, Cds2, Gm18829, Ddr1, Rtl8c, Nos3, Nnt, Tmem63b, Mplkipl1, Gm5884, Cpne5, Sez6l2,
Gm14494, Gm20518, Apc2, Panx2, Slc2a4, Cst3, Akap1, Cntn2, Dcc, Myom1, Pcdhgb4, Manba, Cpt1b, Gm44984, Sptbn5, Krabd3, Adprhl1, Arhgef4, Entrep1, Aoc3, Zc3h12d, Amelx, C2cd4c, Emilin2, Pxylp1,
Gm3052, GM42641, Cux2, Iqgap3, Ctnna3, Pcdhga2, Acox3, Sv2a, Pitpnm1, Sulf2, Gm17833, Rtn4rl1, Tnni3k, Bcam, Dsg2, Scn5a, Ryr2, Plppr1, Reg2, Sema3g, Irx4, Fhod3, Gm13268, Sema7a, Tmem35a,
Hk1, Abcc9, P4htm, Adam11, Pcdhga10, Cited1, Camk2a, Atp6v0a1, Ror2, Pcdhga7, Cacna1c, Antxr2, Slc6a17, Gal3st3, Insr, Pik3ip1, Slc26a10, Speg, Unc5b, B4gat1, Atp8a2, Tmem201, Lmf1, Kif26b, Sdk1,
Sema4b, Gm6055, Gpx3, Xkrx, Gm15953, Fbxo10, Trim50, Crhr2, Tmc5, Calca, Mroh1, Gm28042, Gdpd5, Nav2, Pkp2, Gm10259, Gm4202, Dsc2, Acot2, Per3, Pcdhga11, Gm21156, Cul9, Alpk2, Pm20d1

Down-regulated or lower (250):
3830403N18Rik, Aatk, Abca9, Abi3bp, Ablim3, AC152063.15, Adcy2, Agtr2, Akr1c13, Alox5ap, Ankrd37, Antxr1, Anxa1, Anxa11, Ap3s1, Arsi, Aspn, Asprv1, Atp6v0a4, Basp1, Bcl6, Bgn, Bin1, Bnc2, Btk,
C1s1, Ca13, Capn6, Ccdc162, Ccl21a, Ccne2, Ccr1, Cd55, Cdh19, Cdr1, Cfap52, Cfap57, Chad, Chrdl1, Chrna7, Chrnb1, Cirsr, Clec3b, Clmp, Cmpk1, Cnfn, Cnmd, Cnr1, Col11a1, Col11a2,
Col12a1, Col14a1, Col24a1, Col27a1, Col6a1, Col6a3, Col9a1, Col9a2, Col9a3, Crabp1, Crispld1, Csmd1, Cthrc1, Dcx, Ddr2, Dek, Depdc7, Deptor, Dkk2, Dlk1, Dlx3, Dmp1, Dmrt2, Dock10, Dock2,
Dsel, Egfr, Eif3e, Elapor2, Entpd2, Epb41l4b, Erdr1x, Erlin1, Esm1, Eya1, Eya2, Eya4, F13a1, Fam114a1, Fam171b, Fcgr2b, Fgf2, Fgf7, Fgfr4, Fhl1, Fibin, Fmnl2, Fmo2, Fndc3c1, Fos,
Fosb, Fyb1, Galnt5, Gfra1, Gm10275, Gm10401, Gm12715, Gm14288, Gm15501, GM20503, Gm21981, Gm26920, Gm37988, Gm42791, Gm6565, GM9747, Gm9797, Gnl3, Gnpnat1, Golm2, Gpr39, Gpt2, Gulp1, Hdac1-ps, Hoxc4,
Hsd11b1, Hsph1, Hydin, Ibsp, Igf1, Igsf10, Il18r1, Iqgap2, Islr, Kcnc1, Kcnma1, Klhl29, Klk10, Krt15, Krt19, Krt4, Krt5, Krt6a, Krt78, Lepr, Lgals3, Lgi1, Lgi2, Lgr5, Lima1,
Limch1, Lox, Lpar1, Lrrc10b, Lrrc17, Lrrn1, Lsp1, Lyve1, Lyz2, Maf, Mal, Meox2, Mettl21e, Mfap4, Mgp, Mmp13, Mpz, Mrc1, Msr1, Mtcl1, Myof, Naa50, Naaladl2, Nanp, Nell2,
Nes, Net1, Nlrp1b, Nsa2, Nudcd1, Nupr1, Ogn, Pagr1a, Pappa2, Pasd1, Pcdh20, Pclo, Penk, Pkhd1, Pknox2, Pkp1, Plekhh2, Podn, Rbp4, Ppl, Ptprz1, Pmp22, Reps2, Rnf39, Rpl26,
Rpl5, Rps12l1, Rps23, Rps7, S100a14, S100a8, S100b, Satb2, Scel, Scn3b, Sel1l3, Sema3c, Septin4, Serinc2, Sgms2, Spp1, Six1, Six4, Slc7a10, Slc8a3, Snx2, Xdh, Sox10, Sprr3, Spry1,
Srgap3, Stbd1, Stim2, Stk26, Susd5, Syap1, Synm, Tceal3, Thrb, Tmem35b, Tnc, Tnn, Tppp3, Trf, Trp63, Ube2v2, Ugt1a6b, Vgll3, Vipr2, Wasf3, Zfhx4, Zfp354c, Zfp729b, Zfp758, Zfp965
